Gene list: mephenytoin-3580
Species: Homo sapiens
Database: Harmonizome dataset CMAP Signatures of Differentially Expressed Genes for Small Molecules
Set type: small molecule perturbation
Association: gene-small molecule associations by differential expression of gene following small molecule perturbation
Measurement: gene expression by microarray

Increased expression (99):
ABCC3, ABI2, ACTA1, ADAMTS13, ADIPOQ, AFDN, AGAP2, ALDH3A1, AOAH, APOC4, ARNT, ATF7IP, ATP1A3, ATXN8OS, BAAT, BATF3, CACTIN, CCDC85B, CCDC9, CDK19, CHD5, CHRD, CNPY4, CNTFR, COL4A1,
CSNK1G1, CYP4F11, DYNC1LI2, EFNA3, EPS8L1, ETV5, GDPD5, GK, GPR21, GZMK, H2BC17, HTR1D, IBSP, IQCK, KCNAB2, KCNN1, KCNN4, KHSRP, LAMC2, LHB, LRP6, MASP2, MBD3, MED16, MMP25,
MS4A5, MYO1B, MYOF, NCLN, NEUROD1, NF1, NMT1, NOD1, NR2F6, NREP, OPRL1, PCDHB13, PKD2L2, PLEKHF1, PON1, PSG4, PTCRA, PTPN14, RCHY1, RGS12, RIMS3, RMND5A, RNASE2, S100A8, SCAPER,
SDS, SEC14L2, SIGLEC6, SLC44A1, SLC9A5, SMAD1, SMAD3, STK4, SYNJ2, SZT2, TASL, TBC1D17, TENM4, TENT5C, THAP9, TJAP1, TNFRSF10C, TRIM62, TRPC5, TUBB1, ULBP2, ZNF493, ZNF609, ZNF639

Decreased expression (97):
- A4GALT (alpha 1,4-galactosyltransferase (P1PK blood group))
- ACSL4 (acyl-CoA synthetase long chain family member 4)
- ADGRE5 (adhesion G protein-coupled receptor E5)
- ALG12 (ALG12 alpha-1,6-mannosyltransferase)
- ARPIN (actin related protein 2/3 complex inhibitor)
- ATF3 (activating transcription factor 3)
- ATG16L1 (autophagy related 16 like 1)
- BCL11B (BCL11 transcription factor B)
- BTBD8 (BTB domain containing 8)
- C14orf93 (chromosome 14 open reading frame 93)
- C19orf73 (chromosome 19 open reading frame 73)
- C1orf159 (chromosome 1 open reading frame 159)
- C1QTNF3 (C1q and TNF related 3)
- CCDC68 (coiled-coil domain containing 68)
- CDK20 (cyclin dependent kinase 20)
- CDK3 (cyclin dependent kinase 3)
- CLCN5 (Cl-/H+ antiporter 5)
- CORT (cortistatin)
- CPAP (centrosome assembly and centriole elongation protein)
- CPPED1 (calcineurin like phosphoesterase domain containing 1)
- CST6 (cystatin E/M)
- CUZD1 (CUB and zona pellucida like domains 1)
- DAGLA (diacylglycerol lipase alpha)
- DOCK1 (dedicator of cytokinesis 1)
- EDAR (ectodysplasin A receptor)
- EMID1 (EMI domain containing 1)
- EPYC (epiphycan)
- ERMAP (erythroblast membrane associated protein (Scianna blood group))
- ERN2 (endoplasmic reticulum to nucleus signaling 2)
- FAM184A (family with sequence similarity 184 member A)
- FBXL7 (F-box and leucine rich repeat protein 7)
- FOXRED2 (FAD dependent oxidoreductase domain containing 2)
- GAS2 (growth arrest specific 2)
- GLRA1 (glycine receptor alpha 1)
- GNB1L (G protein subunit beta 1 like)
- GTF2I (general transcription factor IIi)
- H2BC10 (H2B clustered histone 10)
- H2BC4 (H2B clustered histone 4)
- HERC3 (HECT and RLD domain containing E3 ubiquitin protein ligase 3)
- HIVEP3 (HIVEP zinc finger 3)
- IRF7 (interferon regulatory factor 7)
- KLHL25 (kelch like family member 25)
- KPNA5 (karyopherin subunit alpha 5)
- LAMA5 (laminin subunit alpha 5)
- LAMP3 (lysosome associated membrane protein 3)
- LHX1 (LIM homeobox 1)
- LINS1 (lines homolog 1)
- LNPEP (leucyl and cystinyl aminopeptidase)
- LOC157562
- MAGEA6 (MAGE family member A6)
- MAP3K1 (mitogen-activated protein kinase kinase kinase 1)
- MEFV (MEFV innate immunity regulator, pyrin)
- MICAL1 (microtubule associated monooxygenase, calponin and LIM domain containing 1)
- MMP15 (matrix metallopeptidase 15)
- MMP2 (matrix metallopeptidase 2)
- MPP3 (MAGUK p55 scaffold protein 3)
- MYO1E (myosin IE)
- N4BP3 (NEDD4 binding protein 3)
- NACA2 (nascent polypeptide associated complex subunit alpha 2)
- NCALD (neurocalcin delta)
- NEAT1 (nuclear paraspeckle assembly transcript 1)
- NOS1AP (nitric oxide synthase 1 adaptor protein)
- NUDT6 (nudix hydrolase 6)
- OR12D2 (olfactory receptor family 12 subfamily D member 2)
- PDK4 (pyruvate dehydrogenase kinase 4)
- PRELID3A (PRELI domain containing 3A)
- RAB3A (RAB3A, member RAS oncogene family)
- RAB4B (RAB4B, member RAS oncogene family)
- RASSF8 (Ras association domain family member 8)
- RIN2 (Ras and Rab interactor 2)
- RNF19A (ring finger protein 19A, RBR E3 ubiquitin protein ligase)
- S100A4 (S100 calcium binding protein A4)
- SCUBE3 (signal peptide, CUB domain and EGF like domain containing 3)
- SEC22A (SEC22 homolog A, vesicle trafficking protein)
- SLC5A5 (solute carrier family 5 member 5)
- SLC68A1 (solute carrier family 68 member 1)
- SMA4
- SMR3A (submaxillary gland androgen regulated protein 3A)
- SUZ12P1 (SUZ12 pseudogene 1)
- SYCP2 (synaptonemal complex protein 2)
- TAF4B (TATA-box binding protein associated factor 4b)
- TGFB1I1 (transforming growth factor beta 1 induced transcript 1)
- TKFC (triokinase and FMN cyclase)
- TMEM120B (transmembrane protein 120B)
- TMEM209 (transmembrane protein 209)
- TMEM51 (transmembrane protein 51)
- TMEM53 (transmembrane protein 53)
- TNKS2 (tankyrase 2)
- TRAIP (TRAF interacting protein)
- UBQLN4 (ubiquilin 4)
- USP19 (ubiquitin specific peptidase 19)
- VPS50 (VPS50 subunit of EARP/GARPII complex)
- WDR4 (WDR4 tRNA N7-guanosine methyltransferase non-catalytic subunit)
- XYLT2 (xylosyltransferase 2)
- ZNF137P (zinc finger protein 137, pseudogene)
- ZNF276 (zinc finger protein 276)
- ZNF286A (zinc finger protein 286A)
